YBX1 (DataSet_01_64)
Homo sapiens, KnockTF

Method: differential expression after knockdown or knockout of a transcription factor or cofactor; direction is not given

Most changed genes, in the source's order (500):
IGFBP5, FBXO27, SCNN1A, RSAD2, EFHD1, PADI3, DUSP4, SPINK4, TDRD7, IFIT3, IFIH1, LAD1, PI4K2B, SLC2A1, PLSCR1, DHRS2, MLLT6, LSM6, TUBB2B, BCAS2, MESP1, CETN3, KRT81, FZD6, BMP7,
SNAP25, CAVIN1, S100A4, GBP1, ARHGDIB, VTCN1, INHA, BATF2, ODC1, OAS1, SLC7A2, STC2, RAP1GAP, SCRN1, TGFBI, TMEM31, CABLES1, AQP3, PLCB1, HCP5, SATB2, SUSD3, GDF15, AOX1, ETNK2,
SLC43A2, IL20, NT5DC2, CCL2, ZNF135, RAB31, TGFB3, SINHCAF, PRKDC, SEMA3F, CDS1, IFIT1, PPP1R15B, KCNN4, MMP9, LITAF, CFDP1, SLC39A10, TRIM21, CA12, IQSEC1, SORCS3, CAPZA1, HCAR1, UTP11,
RASD1, TRIP13, MAPK4, ZNF680, PROM2, FGFR4, CUTC, TUBB3, TRIM8, NMI, TCF3, CERS6, TOB1, NELL2, NDST3, VWF, KCNIP3, SGTA, NIPSNAP2, WASHC4, APOA1, STK4, WWP1, IMPDH1, MICB,
REEP6, HMGB3, KRT80, MGP, ACACB, SCAMP1, RTP4, ST6GALNAC4, NDRG1, TSC22D3, AHNAK, ALDH3B2, ZFYVE26, IFI44L, PKP1, SERTAD4, SLC9A8, ABLIM1, DNAJC1, STMN3, IER3, INHBB, SERPINA5, PPP3CB, THUMPD1,
PREX1, IFI44, PPFIBP2, FAM107B, BCAS1, COMMD8, C1QTNF6, IER3IP1, YPEL5, RAPH1, ZNF124, E2F1, SBK1, MAF1, ANKMY2, CNOT9, TMEM121, MLPH, CCKBR, PBX1, ASIC1, LRG1, RUFY4, RGS16, IRX4,
UBP1, FAM120A, KCNG1, MSMB, PARP10, LMNB2, IFIT5, FGFR3, MAOA, CASZ1, ATP2B4, CBX6, LINGO1, SERINC1, LMO2, ST3GAL5, MARVELD2, PIK3R2, FER, PLEKHF1, SACK1A, ALDH4A1, LRP8, ATP6V0A4, TEAD2,
S100A14, CREB3L4, GPR37L1, SLC25A32, MASTL, SERHL2, TAF9, ATP2A3, SLC39A6, CKAP4, ASIC3, SEMA3B, ABCC3, TBC1D16, DPM1, EIF5A, SOX18, MSMO1, SLC9A2, MIGA1, ANXA4, DUSP18, PFDN4, DDIT4, WDSUB1,
HMOX1, CLCF1, ASF1B, PRPF18, FLNA, RAB20, KCNK12, RIPOR1, RBPMS2, BLTP2, SLC7A1, PIAS3, CENPC, CDC37L1, STAT1, CFAP36, COLGALT1, RARA, SYT17, HLA-B, PSAT1, TSPAN9, ADGRL2, GNAI2, FSCN1,
SLC25A13, TBC1D13, SNX16, GP1BB, STEAP3, PDXK, TMEM139, KIR3DX1, CORO2A, LAP3, WWC1, ARFGAP1, MSI2, VASN, ERO1A, ERAL1, AFAP1L2, RAMAC, NDRG4, KHSRP, POR, NSMCE2, RNASEH1, CYFIP1, GADD45GIP1,
FOXRED2, DNTTIP2, PLXNA3, PKMYT1, P2RY12, KCTD9, ZNF140, GOLGA8A, CCT5, LRRC37B, CHGA, JOSD2, HOMER3, TRMT10C, TBL1X, DLL1, EPO, CHPF, KCNS3, RBM7, KISS1R, SH3TC1, DLD, TUBD1, GPRIN1,
PMEL, TACC1, UGDH, CILK1, SH3BGRL2, FGD3, AASDHPPT, NRIP1, GLRB, CENPB, DPEP2, TM9SF4, PPIA, PNPLA8, PEX10, CRAT, SMPD1, CGNL1, DPF3, OTUD6B, ZNF682, GPR25, CRYGD, GAMT, TLE3,
ST3GAL4, MOK, PPIL1, WSB1, SYAP1, TRIM24, SYPL1, SP110, ATCAY, SPCS3, TENT4B, CYRIB, TUBE1, ACOX2, TENT5C, RFTN1, GTF3A, ZNF800, EXOC3L2, SLC20A1, UGP2, PALM, ANTXR1, SAR1B, DCUN1D4,
TTLL12, KPNA2, FADS1, TBC1D14, CXCR4, CEBPA, CALU, CHRNB4, EHF, N4BP3, RAB3D, FAHD1, INCA1, PLEKHN1, KLHL8, ZFPM2, TCP1, MOCOS, PSMD14, FZD4, RTN4RL1, GLRX2, PTGES3, CSMD2, KCNK1,
ARHGDIG, MSS51, ZNF211, RNF207, LOC400657, RASL11B, PCED1B, PGM2L1, RLN1, CHMP5, RNPEP, POLD3, DCP1A, OXR1, CYP51A1, PSG8, MB, QPCT, S100PBP, REXO2, RAB5B, PSMB9, FBXW11, CYP1B1, PPP2R2C,
FLJ43826, AKTIP, TSPAN15, RPUSD3, TMEM140, SESN1, WFS1, WIPI1, AHSA2P, CALCB, ZHX2, HSP90AA1, ABL1, H2AC21, GUCY2D, FKBP3, NUCKS1, PRPS1, ANKRD1, RPP30, BLZF1, CACNA1H, MRAS, GREM1, TXNL1,
GTF2I, RELB, CHRD, QDPR, RPL26L1, GPR68, TBK1, CD151, RNF126, PMS1, LINC00312, PDLIM1, BRD3, THAP11, PCBP2, ZNF395, FCMR, HCK, ZNF358, MMP23B, IRX3, PCGF2, RECQL4, OCIAD1, WFDC5,
IFT74, KAZALD1, KPNA5, COL4A5, ANKRD35, SERPINB7, MET, REEP4, DAAM2, TNS3, CD59, FXN, DNAJB11, KATNB1, FIBCD1, TAP2, PGGHG, PACSIN2, NFE2L1, NPHP1, RNF185, APLP2, ASIC2, CTDSP2, CUEDC1,
DDAH2, TMEM62, RPL7, ME1, CD248, BIVM, TUSC2, CABLES2, ZNF792, RNF168, APOA5, TTC14, NKX2-3, S100P, PPCS, NME7, UAP1L1, SAT1, H4C12, STX1A, ZC3H8, EEFSEC, SMARCA1, CALB2, NLRP10,
HERPUD1, NUP54, SLC36A1, MAPKAPK2, CEBPD, BRINP2, ALDOC, PIGV, TATDN1, AMOTL2, AUH, CEP57, IGFBP2, ZNF706, GDPD3, PLEK2, PLB1, DIP2B, KLHL42, RSRC1, NFIB, CORO1A, CCL26, CDC5L, MYO1C
